# Antiandrogens Arn-509 Castration-Resistant Crpc GSE95413 1

Organism: Homo sapiens
Source: Enrichr library RNAseq Automatic GEO Signatures Human
Set type: genes differentially expressed between conditions of a GEO RNA-seq study

Up-regulated or higher (250):
ABCC5, ADAM7, ADAMTS17, ADAMTSL1, ADCY2, ADD3, ADRB2, AHNAK2, AIDA, AKT3, ALDH3A2, AMIGO2, AMOTL1, ANKRD13A, ANTXR1, ANTXR2, ANXA3, APBB2, APPL2, AQP3, AR, ARG2, ARHGAP6, ARHGEF7, ARRDC4,
ATP2B2, ATP2C1, ATP8A1, BACH2, BBX, BROX, BRWD1, BTAF1, CA4, CADM1, CAMK2D, CAMK2N1, CBR4, CCN3, CCNG2, CCNI, CD24, CDH26, CDK19, CEP70, CEP95, CERK, CERS6, CLSTN2, COL6A1,
COLEC12, CPAMD8, CPNE4, CROT, CRYM, CTTNBP2NL, CUL4B, CYB561A3, CYRIA, DAAM1, DDX42, DISP3, DNAJC18, DOCK10, DPY19L2, DPY19L2P1, DSEL, DYNC2H1, DYRK2, EAF1, EEIG2, EFHC1, EFNB2, EFNB3, EPHB6,
EPM2AIP1, EYA2, FAM117B, FAM124A, FAM234B, FOSL2, FOXO3, FRMD4B, FZD3, GLYATL1, GMPR, GNG2, GOLGA8A, GOLGA8B, GPD1L, GRB10, GRHL1, GRHL2, GRIA2, GUF1, HHAT, HNF4G, HOXA13, IDS, IFT80,
IFT81, IGSF3, IRF6, ITPR1, JAM3, KCNH1, KCNJ3, KIAA0232, KIF5A, KIF5C, KLF10, KLF9, KLHL5, LCP1, LGALS8, LGR4, LMAN1L, LRRC31, LRRC49, LUC7L3, MAGI2, MAP2, MAP3K5, MAP7D2, MAPT,
MIA3, MICU2, MID1, MINDY4, MOCOS, MPP1, MYO1B, N4BP2L1, NCALD, NECTIN3, NEDD4L, NKX3-1, NXPE3, ODR4, OGA, OXTR, PALM2AKAP2, PCSK6, PFN2, PHC1, PIK3IP1, PLA2G2A, PLA2G7, PLEKHH1, PLEKHH2,
PNMA3, PNMA8A, PRKAR2B, PRKD1, PRPF39, PRSS3, PURB, RAB18, RASA4, RASAL2, RASSF6, RASSF8, RCAN2, RETREG1, REXO2, RGS17, RHOU, RIMKLB, RIOK2, RIOX2, RIPK2, RNF145, RNF150, RP4-800G7.2, RPL7P16,
RPRD1B, RTN1, RUFY2, SAMD11, SAMD4A, SAMTOR, SATB1, SCD5, SDC2, SIRAL2, SLC17A4, SLC24A2, SLC25A36, SLC25A37, SLC2A12, SLC7A14, SLC8A2, SLCO5A1, SMAD3, SMARCA1, SNX22, SORL1, SPATA13, SPEF2, SRPK2,
SSH2, STEAP2, STX2, STXBP6, SUSD4, SYCP2, SYTL2, TAFA5, TARBP1, TBC1D14, TBPL1, TC2N, TCTN1, TESK2, TFAP2C, TGM2, THAP12, TLCD5, TLL2, TM7SF2, TMC5, TMEM138, TMEM229B, TMEM65, TMOD2,
TMPRSS4, TNIK, TP53INP1, TRIB1, TRIB2, TTC14, TTC21B, TTPAL, TXNIP, UBE2Q2, UGDH, VSTM2L, VWA5B1, WDR19, WNK4, ZFTA, ZKSCAN8, ZMIZ1, ZNF326, ZNF503, ZNF558, ZNF568, ZNF594, ZNF83, ZNF84

Down-regulated or lower (250):
ACOT7, ADGRG6, ADIRF, AFF3, AGFG2, AGR2, ALPK3, ANXA5, AP3D1, APEH, ARAP3, ARHGAP8, ARHGDIA, ARHGDIB, ARHGEF26, ASL, ASRGL1, ATP2A3, ATP5F1B, BIN1, BRD2, C1orf116, C9orf152, CALR, CAMK1D,
CAMKK2, CANT1, CCDC40, CD9, CD99, CDC42EP2, CDC45, CDK2, CENPO, CHAF1A, CISD3, CKLF, CLDN1, CMTM3, CNDP2, COASY, CORO1B, CPNE2, CREB3L1, CREB3L4, CTDSPL, CTNNAL1, CUX2, CYB5A, CYP1B1,
DBI, DCLK1, DCXR, DERL3, DIAPH1, DNMT1, DPAGT1, DRD2, EMP2, ENDOD1, ENTPD6, EPHX1, ESRRA, ETV6, FBP1, FGFR1, FKBP5, FLII, FOXM1, FZD1, FZD5, FZD8, GABBR2, GALNT18, GALNT7,
GDF11, GFOD2, GJB1, GLMP, GNB2, GOLGA3, GPX3, GRK2, GUCA2A, HDAC7, HGH1, HIRIP3, HK1, HLA-DMB, HSD17B6, HYOU1, IAH1, IFT140, IKZF1, IL15RA, INPP1, IQGAP2, KCNH8, KCNN2, KHDRBS3,
KIF22, KLHL29, KRT14, LIPG, LOX, LRP10, LUZP2, LYPLA2, MACROH2A1, MAOA, MAPK13, MARVELD3, MAZ, MBOAT2, MCC, MCCC2, MCM3, MCM4, MCM5, MCM7, MCM8, MDC1, MGP, MICAL2, MTARC2,
MYBPC1, NANS, NFIX, NHERF2, NPY, NR2F1, NR4A1, NUDT9, OLFM1, OPA3, OVGP1, P4HB, PABPC4, PCTP, PDE6A, PDIA5, PDLIM5, PEX10, PGAP6, PGCKA1, PHB2, PHF19, PIK3AP1, PKP1, PLA2G4C,
PLPPR1, PLXNA2, PMEPA1, POLA2, PPIB, PPM1H, PPP1CA, PPP5C, PRELID1, PRIM1, PRKCH, PROCR, PRXL2C, PTBP1, PTPN18, PXDN, PXN, PYGB, RAB35, RAP1GAP, RAPGEF3, RCC1, RCC1L, RELL2, RHOJ,
RNF157, RNF34, RP11-61L23.2, RPL36, RPS6KB2, RRBP1, RRN3P3, SCGN, SEC11A, SEC14L2, SEL1L3, SERINC2, SFXN5, SGK3, SIPA1L1, SIRAL1, SLC1A5, SLC25A13, SLC25A42, SLC25A45, SLC25A6, SLC27A2, SLC27A3, SLC35A4, SLC43A1,
SMCO4, SMG5, SMIM3, SMPD3, SPATS2L, SPDEF, SPECC1, SPOCK2, ST14, ST3GAL6, ST6GALNAC1, STEAP4, STK39, STRA13, SYNGR2, TBXAS1, TCAF2, TFF3, TIMELESS, TK1, TKT, TM4SF1, TMEM204, TMEM44, TMEM79,
TNK2, TONSL, TOX3, TPM3P9, TPT1, TRIB3, TRIM68, TRPM8, TSC22D4, TSPAN13, TUBA1B, TUBA4A, TYRO3, UAP1, UBE2E2, UHRF1, UPF1, UQCRC1, VPS53, WWC1, XRCC3, YBX3, ZDHHC16, ZNF511, ZNF761

Study: GSE95413
